Organism: Homo sapiens
Source: Enrichr library L1000 Kinase and GPCR Perturbations
Set type: genes differentially expressed after knockdown, knockout, mutation or overexpression of the named gene
Resource: https://clue.io/

Up-regulated or higher (300):
SMPD2, CDK6, HTR4, ECHDC1, PKD1L1-AS1, ALX4, SUOX, DDX42, NPY6RP, WRNIP1, ENTREP2, GPR19, MFGE8, SRPX2, DNASE1, ARK2N, PRKAA2, SBNO2, ZNF79, HNRNPA0, CDC42EP1, CHMP5, PTPRT, FGF20, SLA,
TTLL7, RARS1, ZSCAN9, ADCY1, AKAP4, MRPL16, B3GALT1, RHPN1-AS1, FKBP14, DNAH3, PPP1R9A, RSL24D1, SNX16, RPL7A, FBXW10B, RPL34, ERBB3, GPSM3, SRSF8, DDX56, TTYH1, EPCIP, APOC3, RPL21, MC3R,
EIF2S2, ABITRAM, ZNF132, JAK3, CHRNA4, LRRC3, BRDT, FLJ20712, ADARB2, DGCR11, MTHFD2L, AARS1, TBC1D31, HIGD2A, SACK1E, WDCP, SLC3A2, ZNF41, SLC9A2, HOXA2, LPA, ZPR1P1, APOO, GABRQ, OSBP,
DIS3, RSPH14, CCDC82, CNR1, PTPN7, MSRA, TBX1, LMOD1, GPR12, GCKR, RPS23, RPL23A, VAMP4, UBQLN3, RPL27, CPSF1, CHST5, REM1, NDST1, RPS24, UNC119B, CFAP43, SRR, EDC3, FAM120A,
GABRB2, CCDC40, NUDT7, USP29, RPS19, DEF8, LRRC8D, GRM3, MYL9, LPAL2, NR1H2, SAA4, PSORS1C1, PRKACA, APOE, IFNW1, GRIP1, PRKCH, ZNF778, RPL19, POU2F3, KHDC1L, KLHL21, COL17A1, FDX1,
SLC44A1, RCAN3, RBMX2, TUBAL3, MRNIP, UQCC1, KCNE1, SIKE1, HCN4, B9D1, NR5A1, WNK1, PMFBP1, RUSC2, KIF3B, ZNF23, TSSK1B, DTWD1, CEP57, IRGC, AGRP, EEF1A1, RDH16, KEAP1, LRAT,
MAPKAPK5-AS1, USE1, GPR32, RPS4X, DNAJC6, ZNF446, RPL41, CPM, AGTR1, DRD5, RPS15A, LRIT1, DPH5, CCNK, TAF13, NOL8, BNIP3, AGBL2, CASS4, SLC39A9, APOA1, GTF2A1, IKZF1, MAU2, GALNT7,
PRDM9, CBS, RRP8, NMBR, RPL14, PPARA, STK4, H2AC18, TBC1D22B, TREM2, PAFAH1B2, OVOL2, TBC1D12, BEST1, SORT1, MAML1, MC2R, WBP1L, QTMAN, PRB4, ATP1B2, SPRY4, RCVRN, IL9, KRR1,
SLTM, CLINT1, PPIA, C5AR2, PROZ, ZC4H2, OTUD7B, HUWE1, EPN3, OR51E2, GATA3, IFT56, OPN1SW, PDIA2, C1orf174, C2orf42, UCHL5, RBM28, CCR3, KATNB1, APEX2, C8B, GCM1, KCNJ5, ATP2B3,
C22orf31, UPF3A, IQCK, CBX2, PNLIPRP2, APOC1, CDIPT, LATS1, USH2A, HEXA, ABHD10, EPM2A, OTC, IFRD1, CREM, KCNJ10, GDF5, TRMT1, NFIL3, UNC50, APOL5, OR3A1, ALDH8A1, DYNC2LI1, ERMAP,
WNT2B, TRIM45, KCNK15, TRNAU1AP, SLC9A3, ASTN1, SEC23B, GRID2, RPL12, CBFA2T2, MDM4, MAML3, PMS2P4, MTNR1A, FRMD1, NPY, DNAH9, DBP, TAS2R3, C1orf54, IFI44, RPL32, ARFGAP3, ZFP69B, FETUB,
SH3GLB1, FAM182B, GRK4, XIAP, KRT19P2, TBCD, KIAA0753, UTP14A, RPS18, CERK, RREB1, FBXO38, SPATA1, BMP8B, EI24, VILL, LOC100507164, KLHL28, CAAP1, ENY2, RPS10, ASIC3, CMKLR2, DNAI7, MMP28

Down-regulated or lower (300):
LRP1, TEX28, CLTC, RAB40A, OIP5, WDR62, LUZP1, ASMT, TRAPPC10, GSN-AS1, CLSTN3, TBX5, ATP5MC2, CD2BP2, TUT7, DOLPP1, CD8B, PKMYT1, KYAT1, C3orf52, RBP3, CREB1, PSMB1, ADAM11, GSTP1,
DNM1, TSPAN32, CEND1, KLK14, ADAM20, MAP3K2, LOC100129648, CEP85, TFAM, C2orf72, HRH3, ZNHIT1, FBXO21, CDC6, MIER2, DSTNP2, KLHL20, UPK1A, NRIP1, ELP6, RAP2B, ASL, MCF2, BMPR1A, DCUN1D4,
KIAA0319L, DSTN, MED14, SLC22A11, PLEKHJ1, CNGB1, ZNF696, NOD2, ZKSCAN1, FOXL1, ASIP, ACTL6B, BLVRA, NAV2, ARAP2, TBX2, VWA7, RGS13, DCLK2, STK25, ANKMY1, PIP5K1C, DOK4, CENPC, NPAT,
STOML1, MYOD1, LIM2, PCDHGB5, RTCA, SLC61A1, SOSTDC1, MON2, SLC25A42, INTS5, RFC5, DIABLO, NTN3, GFRA3, CLUH, VPS35L, IGHG1, SQSTM1, RBM25, GMPPB, MATN4, FRS3, DZIP1, GDF15, TUBGCP4,
ARPP19, CCDC28B, MTNR1B, ATP6V1D, FHL5, EPHX3, LGI2, LYPLA2P1, EGLN2, GLP1R, KLHDC10, SETD4, HCN2, RNPEPL1, PPIEL, FGFR1, NPEPL1, MORC3, SERPINB6, ALLC, MAPK4, RAB1B, CFAP74, PAIP1, SF3B2,
ULK4, IGLV6-57, SCARA3, PAK1, KCNC4, CRYBB2, NRP1, CHRNA10, NRBP1, HDAC6, TUB, SPTB, KANSL1L, CDKN2D, TRIP10, NDUFB6, MSLN, HROB, UBXN6, VPS54, PSMB10, JMJD7, PSMC4, YJU2, TFDP3,
SYT12, RIF1, PSMD7, RABL6, RDH8, MRPS35, AVIL, POLL, WDR4, TMPRSS5, MAGEB3, GRM1, MARK2, MAN2C1, SPAG4, KHK, TUBA3C, MTHFR, SDHB, SLC9A5, GNG3, MBOAT7, CSN2, RABGAP1, ENSA,
NEFL, NDUFV1, CSNK1G1, CYP2W1, TBCB, CYTH4, NAGPA, CC2D2B, HLA-DQB2, PRRC2B, ITFG1, TSR2, GORASP1, FOXE3, LPAR2, NDUFS7, SLC5A6, WNT8B, HNF1A, AGL, RNF122, TFDP2, FCN2, FEZ1, MOSPD3,
FASTKD4, SAE1, TAS2R7, SNCG, PLPPR3, HNF4A, CCNB1, EMD, NUP155, SLC12A9, BCL7B, SPTBN2, PRUNE1, PAK3, FGF17, DKFZP434A062, CIB2, RPH3AL, NRF1, POLQ, TCL6, STAT2, MYL3, CWF19L1, RC3H2,
AVPR1B, GTF3C4, KIF20B, CABP2, POTEKP, C2CD5, CHRNB2, EDN1, ZC3H7B, RABGGTA, IRF8, PCDHA2, RRP1, VGLL4, ADRA2C, TRIM9, MIIP, BRMS1, SUZ12P1, LIMK1, CUX2, PHF20L1, CCL22, ACADL, LRRC2,
FLII, TRAV8-3, CDC34, SLC16A4, ILF3, ACOT7, TMEM147, MMS19, RMND5B, ADCY3, ZDHHC13, TRPC1, CAPN11, CLIC4, ALX3, GPATCH4, SULT4A1, LHX5, PSMB2, CYP2R1, TMEM9B, LGALS14, IKBKG, KSR1, SPATS2L,
ONECUT2, CDK10, AMACR, RASA4, RASL12, ZNF667, CSN1S1, KCNQ4, CARD10, ALS2CL, LARGE1, PCDHA10, ZNF273, SYNJ2BP, ZWILCH, ILK, CHRNE, OR10H1, AKIRIN2-AS1, KAT2A, EIF4G2, IQCE, HEYL, SLC12A4, CLCC1

Gene list: GPR115 knockdown 96h MCF7
